Organism: Homo sapiens
Source: CM4AI KOLF21J CRISPRi Gene Perturbation Atlas, Harmonizome

Up-regulated genes (197):
KASH5, PLA1A, P2RY13, FLRT1, DCST1, CXCL16, CA3, FCER1G, GTF2F1, ADAM7, SMIM13, CRYAB, BIRC3, TPH1, UCN, ENTPD2, ABHD13, CLEC3A, ITGAL, PNMA8C, HSPB9, CRISP1, MYT1, WNT7B, CLDN34,
SLC25A53, OR2A14, NR4A3, ZPBP, WFDC1, FAM78A, EBI3, EPPIN, SERINC4, MDM2, SLC28A1, IMPG2, APOBEC3H, TCN2, RABL3, C11orf91, LMNB2, DLK1, QSER1, MKNK2, CAB39, IDO2, CHRNG, CCDC170, TBC1D10C,
SPINK9, PTGDR, CITED1, VN1R1, ARHGEF38, PIF1, MUCL3, OR51M1, XKR6, BBS9, AIPL1, TEX35, EDN1, SYT15, DRD2, NR1D1, GDF9, TRAF3IP3, NPIPB7, SNTN, C3orf80, LNPK, SPATA31H1, CD28, ATP11B,
CNTNAP4, AKR1B15, DENND2C, TMEM217, ZC3H11D, SCML4, KRR1, TEX11, DSG1, CFAP74, LRRC23, FGD2, LIME1, TBXAS1, B3GNT8, BMX, ZNF649, CATSPERZ, AKAP8L, DDX4, ERVFRD-1, MR1, NTSR2, GOLGA8H, ISCA2,
CLEC20A, DDC, CENPI, SOST, FATE1, OR52E4, HSPA1L, WDR12, DAO, BMP8B, EBF2, KLK7, ORM2, CD27, PSG3, FBXO46, KDM6A, LOXHD1, CCER2, LRRC10B, ZNF585B, PFKP, TFEC, ZC3H4, SLC36A3,
RNF224, CBFA2T3, SCEL, CCDC184, NME5, TMEM235, HOXB3, ATP6V1A, TMEM196, ATP6V1G2, APOL6, TSPAN32, LRRC61, SLC39A5, DDX43, TNFSF9, BIN2, RAPSN, SOX5, PHC3, CNTN6, CLDN2, GDNF, TMEM156, SPDEF,
SLC4A1, PBOV1, GPRASP1, RNASE6, NPIPA8, TMEM229A, RPS27L, SHFL, CMPK2, CCNI2, SPAG8, ALG10B, C1orf146, DSEL, TF, GRIN1, SEL1L2, CYP3A43, HSPB6, FAS, SGCZ, C19orf73, PIWIL1, MAP3K19, TMT1A,
IL40, AJUBA, WFDC8, ZNF658, RUFY4, CD177, TUBA8, UNC13C, NFAM1, CPLANE2, ANKRD55, OR2L2, PRRX1, TRIM7, DNAAF1, ACSL6, CFAP44, PRB2, GNG13, CH25H, TNR, ARHGEF3

Silenced gene: GLO1
